Screen: Increased/decreased resistance to virus in Vero-E6|VERO C1008, Virus: Picornavirus EMCV
Species: Chlorocebus sabaeus
Database: BioGRID ORCS
Description: A custom mini-pool library was used that targeted 1,331 SARS-CoV-2 interactome proteins to screen for factors that impact virus-induced cell death. The viral screen identified genes that confer resistance (pro-viral) or sensitization (anti-viral) when targeted by sgRNAs. These are indicated by a positive Z-score for enrichment (pro-viral genes knocked out) or depletion (anti-viral genes knocked out), respectively, with a conservative significance threshold of  FDR =< 0.001.
Cells: Vero-E6|VERO C1008 (African green monkey kidney cell line)
Setup: Virus Exposure, 7 Days, Virus: Picornavirus EMCV
Phenotype: response to virus
Library: CRISPRn Targeted Library (Flynn, 2021) (CRISPRn, knockout, Cas9)
Format: Pool, positive and negative selection
Genes scored: 1345
Analysis: Delta Z scores
Hit criterion: Score.1 (Z-score) < 0.0 AND Score.2 (FDR) <= 0.001 OR Score.1 (Z-score) > 0.0 AND Score.2 (FDR) <= 0.001
Study: Flynn RA (2021), PMID 33743211

Hits (834):
PA2G4, DNM2, FDFT1, RPS6KA3, CFL1, NAGS, TRA2B, AP1M1, MIF, ANXA4, PHGDH, AP1G1, UBAP2L, RPS25, SLC25A6, CELF1, BZW2, ACIN1, BLVRB, ZC3HAV1L, HUNK, ZNF438, PPP1CA, REEP6, RBBP7,
FKBP4, RO60, HGD, STT3A, MID1IP1, NAP1L4, PSAT1, CKAP4, USP14, CAPZA2, CDK18, UBR4, CSRP1, POF1B, ACP1, RCC2, MTHFD1, TSLIG3A, EEF2, RAB10, GSTP1, PUM2, RPL12, AHCY, IL36G,
PTPN1, ACAA2, SRSF12, FABP5, IQGAP1, ERAL1, SLC25A1, EIF4A2, PDIA4, ELP1, ZC3HAV1, ALKBH1, H1-3, PDIA6, DDX39A, PPP4C, ST13, MCM3, SF3B2, ALKBH5, PPIB, PGM2, FAM120A, EIF4A3, IGF2BP2,
PSMA1, UCHL1, SF3B1, YLPM1, PABPC4, PDCD6, MYH9, RRBP1, CROCC, RPS14, SSBP1, UMPS, ANXA6, MDH1, METTL15, MYOF, DTD1, HAT1, TIA1, RPSA, ISOC2, RBM3, PITRM1, PSPC1, RBMX,
CCT7, HNRNPUL1, KIAA1210, SQSTM1, PRSS3, SNRPF, LMAN2, LDHB, ARPC2, NT5C3A, SPATS2L, SRI, FBL, PAPSS1, NDUFA6, TIAL1, DIS3, G3BP2, RHOA, DERL2, PCM1, RAN, ALDH9A1, NDUFAF3, RACK1,
SULT2A1, RPN1, YARS1, ISCA1, PPP1CB, DNAJA1, RBMS1, PCYT2, CHD1L, KRT15, MDN1, CAMK2D, U2AF1, ANKS1B, ENO1, FKBP3, DHX36, ERP44, ALDH1A1, LYPLA2, KLHL41, RAB1B, TOMM22, MOCOS, NCAPD2,
PGAM4, LUC7L, SEPTIN9, HELZ, SEC61B, ALDOC, SLC25A13, NOMO1, ACAD10, RBM45, KIF2A, SPTAN1, HNRNPL, LOC103221743, TUBB3, ACTR1A, API5, MRPL12, CPSF4, ADAR, MVD, DRG1, PSMB1, NUDT5, AKAP8,
CNOT1, LOC103219957, ADSL, COQ5, GOT1, EDC3, SSB, RPS15, TMCO1, PUF60, SSR3, CORO1C, MTIF2, SERBP1, ATXN2L, PIP, PSMA3, PPP2R1A, CNN3, PSMG1, KPNA4, TRMT112, DDX5, FAM50A, CYB5B,
SRSF5, GLUL, NMT1, CDC42, SLIRP, FKBP11, CSTF2, QARS1, MAPRE1, SMG1, APRT, LOC103218526, RPL18A, LARS1, RAVER1, APOE, LOC103238357, LOC103225480, TPM1, PAIP1, ACLY, DAP3, TOMM70, HADH, TBCD,
KTN1, RPS6, 103222872, SFN, ANXA3, PTGES3, NHERF1, PNO1, MKNK2, GRSF1, TUBB6, CSNK2A1, TPT1, LARP4B, CORO1B, FUBP3, ADSS2, CUL3, ATP5PD, GPD1, LDHC, GANAB, PSMC6, PRPF38A, NCBP3,
EWSR1, FUS, LUC7L2, MYBPC2, CBR4, MYOZ1, DHX15, MRPL11, HSP90AA1, SEPTIN2, HNRNPH3, DCXR, ARIH2, ASS1, AARS1, TRMT10C, PGM1, TFAM, GTF2I, MRPL24, ESYT1, MLEC, BIN1, GORASP2, PRPS1,
EIF4G1, LRRC47, DDX17, RTN4, FSCN1, LOC103230584, VIM, TACO1, CPOX, ELAVL1, HMGCS2, NUDC, ZC3H4, EIF3C, SCAF8, XRCC6, IGBP1, NOVA1, CHMP4A, CA3, NAP1L1, CSTA, MYH14, IGF2BP1, AASS,
PARP1, SARNP, HSPA5, SRRM1, RNPS1, RPL5, PLIN2, RBM10, DDX50, BCCIP, GFPT1, LOC103242911, PSMB2, EEF1G, FLII, SNRNP70, PFN1, IPO7, UBE2K, 103228777, NLN, PGRMC1, LOC103225124, MYEF2, PNN,
EDC4, LARP1, ATXN10, CNBP, LOC103219015, ACTR3, ALB, SRSF9, VDAC2, SNRNP200, CAND1, SEPTIN6, OSTC, DSG1, RPL28, YWHAG, WARS1, ATP5F1A, TAGLN2, MSN, ADH5, GMPS, SSRP1, RPS2, DSTN,
SRSF3, QRSL1, RPA1, PELO, BZW1, CCT6A, MCM5, KIF1B, CPSF1, ARF4, DHX38, RPS3A, EIF3D, LOC103247048, DYNC1H1, RALY, CPSF6, PYM1, IMPDH2, APOBEC3F, MRPS7, YWHAH, SUPT16H, DDI2, ILF3,
HBS1L, CNOT2, VIRMA, RBM15, CAD, PCBP1, CTTN, SNRPC, AGL, SAFB, SMARCA5, MYL3, IST1, RBM22, DDRGK1, COPG1, PUS1, LUC7L3, DCTN2, MSI2, H1-2, NPM1, ANP32E, 103235400, RAB5C,
MRPS5, RBM4B, EEF1E1, CHD2, ARL1, DNAJA2, CDK6, SET, TPM3, COASY, PPIA, ABCE1, C1QBP, RPS4X, GNB1, PPA1, CAT, EIF5B, DDX42, FXR2, CAPRIN1, NCBP1, OCLN, EEF1B2, NAPG,
GLRX3, CNN2, HDLBP, PHPT1, SUGP2, HNRNPM, STX7, SNRPB, CLTC, SRRT, TMEM209, RPS26, FDPS, NDUFA12, SLC25A3, RPS16, RARS2, PRPF40A, NDUFS2, RTCA, FEN1, TPI1, PAFAH1B3, BAG4, COX5A,
HSPH1, USP7, CDK11A, RPS23, VBP1, FLNB, RPL21, KIF2C, DPYD, TUBB8, STOML2, FARS2, WBP11, SYNCRIP, RCN2, RPL7, CCDC47, IMMT, ARPC4, CKAP5, COPZ1, TUBA1B, DARS1, TXN, TRMU,
PSMC4, TARS1, EFTUD2, TLN1, DDX18, TGM3, AGR2, RPL10, YBX1, PSMD13, LOC103216195, RNY4, USP10, RPL7A, SMC2, LMNB1, IPO5, RTCB, NUCLEOLIN, ACTC1, DUSP3, RPL23A, MKI67, EIF2S1, LOC103226928,
PCBP2, PTBP3, RPN2, RPS27A, SFPQ, LGALS3, LDHA, EIF3B, TMED10, PSMD4, RPS12, SEC63, LIAS, MRPS30, HNRNPU, PAPOLA, CAPNS1, NRAP, ANXA1, VARS1, SAFB2, UBE2V1, FXN, MRPL1, LOC103242384,
IPO9, GARS1, TCP1, PRPF19, ATPAF2, RPS5, LRRC59, RPL6, SBDS, DDX1, PDE12, UPF1, EIF3G, TOP1, RPS28, CDK1, RAB8A, RPS9, RPL19, RBM4, RBM8A, CANX, LOC103231469, JPT2, H3C15,
CAP1, SRSF11, RBM25, NPEPPS, SYMPK, UHRF1, OXSM, DDX23, SRBD1, EIF2S3, DCPH1, EEF1A1, PSMD2, GPKOW, MVK, XRCC5, SEPTIN7, RPL26, G3BP1, EIF3J, RPL8, NDUFV2, HNRNPLL, NLE1, PGK1,
HNRNPA0, CTPS1, RBM26, LIG3, KRT18, GSS, GLRX5, SRP72, CCT5, SF1, DDX39B, EXOSC7, ILF2, STRAP, MARS2, UBA5, DDX21, S100A11, CHMP2A, HNRNPA1, ARCN1, RNY1, KRT4, PSME3, DHX30,
SRP14, RUVBL1, BPNT1, RPL4, EIF3E, RPS18, ACSL4, RAB5A, EIF4B, SNRPA, PTBP1, CCT2, BTF3, PSMD12, SF3A1, MYOM1, HSD17B4, DYNLL1, SNRPA1, RPL22, RPL37A, FIP1L1, MRTO4, ABCF1, GIPC1,
RUVBL2, DNMT1, ME2, SRSF1, HMGCS1, RPL9, POLR2B, CSDE1, THOC2, MCM7, FARSB, PSMA4, TDRD3, SAE1, NME6, RPS17, WDR5, CPNE3, HARS2, RNMT, RPS10, GEMIN5, SRSF7, CSTF3, LSG1,
H1-4, EIF3F, DUT, GIGYF2, RAB7A, G6PD, RPL30, GRPEL1, NDUFS8, LOC103241654, RPL14, CSE1L, VCP, RPL11, CDKN2AIP, PPP2CA, ATIC, KPNB1, RPS13, USO1, LOC103225268, SUGT1, PRKAR1A, MAGOH, SNU13,
LSM14A, CAPZB, SEC22B, HIBCH, PSMA7, ERH, AASDHPPT, LETM1, SARS2, SOAT1, THUMPD1, PAFAH1B1, TBCB, COPB2, LOC103228813, DLST, MATR3, TALDO1, ALYREF, EIF4E, HNRNPF, BCAS2, WDR33, C11orf54, TTN,
RCC1, GSPT1, CRNKL1, LSM12, ACTR2, SF3B4, MTOR, DDX47, RPL13, CSTF1, TUBB, EIF6, DDX6, HNRNPH1, MRPS9, SRRM2, PSMC5, RRM1, IDI1, UGP2, CHORDC1, PSMD14, MARS1, IARS1, RANGAP1,
HNRNPK, XPO1, MCM4, TIPRL, PSMD6, ETF1, PHB1, UBA1, DDX3X, RPL13A, TUBA1A, MAT2A, U2AF2, BUB3, XRN2, RAB1A, NUFIP2, NAPA, PDCD6IP, SNRPB2, PTCD3, WDR1, CDK2, PRDX1, FKBP1A,
PSMC2, PSMB5, SMU1, SNRPE, SMARCA4, RPLP0, PSMD11, RPS11, RPL3, RPL27A, ATG3, RBBP4, ATP2A2, DAZAP1, RPL29, EPRS1, PRMT1, RPL15, RPS19, HSD17B10, ACTG1, YTHDC1, VPS35, TNPO1, MTREX,
MRPL39, PSMD7, COPA, MCM2, EIF5, RPL34, SUMO2, NUDT21, EIF3L, PSMB3, UBA2, TXNRD1, CPSF3, METAP1, RPS20, SNRPD2, DAD1, PSMC1, NQO1, EIF1AX, TARS2, CMPK1, PSMA6, NAA15, RPL24,
TBCE, PRPF6, LONP1, DTYMK, SF3B3, TARDBP, SMC4, SNW1, RPS3, CCT3, RPS8, UBE2L3, PRKDC, EIF4A1, TRIM25, EIF3I, DNLZ, SNRPD3, RPL23, YWHAZ, PSMC3, PRPF8, MRPL37, PKM, UBE2N,
DNAJC9, SNRPD1, RPL36A, RPL10A, EIF3H, U2SURP, PPP6C, PCNA, CHMP4B
